Gene set: CPC006 HA1E 24H-azd8055-10.0
Species: Homo sapiens
Database: Enrichr library LINCS L1000 Chem Pert
Set type: genes differentially expressed after treatment with a drug or compound
Resource: https://clue.io/

Up-regulated or higher (116):
ACTL7A, ADIPOR2, ADRA1D, AFF1, AGK, AGO1, AGTPBP1, AMACR, ANKMY1, APAF1, APOE, ARF6, ARHGAP6, ASCL3, ATP2A3, ATP2C1, ATXN2L, ATXN7L1, BCL2L10, BHLHE40, BMP7, BRCA2, BTD, CAPN1, CASP6,
CAV2, CBX4, CCNH, CD209, CD52, CEP43, CEP72, CNTN5, COL1A1, COMMD4, CRTC1, CXCR5, CYP3A4, DCAF6, DDR2, DIP2C, DNAH7, DPF3, DRD3, DSTNP2, EDA, ELF2, ERO1B, EXD3, EXT2,
FAM53B, FCAR, FN1, FOSL2, FOXN3, FRS2, FUS, FZD1, FZD9, GGA3, GNLY, GOLPH3L, GPR161, H2BC8, HDAC6, HIF1A, HOXD1, HSPA1L, HSPB7, HUS1, IDH1, IDH2, IFIT2, IFNGR1, IFT74,
IL12A, INPP5D, ITPR2, JPT2, KAZALD1, KDR, KIAA0509, KIAA0753, KLK3, KRT10, LAMA2, MAB21L1, MYO9B, NFATC3, NPAS2, NPHP4, NR0B1, NUCB2, PCNA, PDX1, PEX5L, PIH1D1, PPFIBP2, PPIA, PPY2P,
RHO, RPL37, RTL8C, SKP1, SMC1A, SMNDC1, STK10, SYNRG, TAF6, TCF12, TRAPPC10, TSKU, URI1, WNT6, ZCCHC24, ZSCAN32

Down-regulated or lower (182):
HROB, ATG4B, TIGAR, CAP2, CD7, AMT, DRAM1, SSBP2, YJU2, FNBP1, CCDC93, CFLAR, AASS, CPNE3, ABCC6, B4GALT4, ATP6V1D, EPAS1, JMJD7, CLSTN1, FADS3, RETREG2, CNTN1, ABCC3, AMZ2,
IGFBP1, MNAT1, TMEM109, EXOC2, CLPX, CORIN, FRS3, DTX3, THAP11, CHL1, CLDN7, P4HA2, HLA-B, IGLV2-23, COCH, CLTA, APC2, EXT2, ADAM3A, NOTCH1, GADD45B, GRID2, GFI1B, BATF, ASB9,
EDDM3B, FAM131B, NAXD, SLC2A6, EFNB1, LIMCH1, ACKR4, EXOSC5, FDFT1, CASQ2, CD84, BUB1, ADH1B, IGFBP2, CREBBP, CA12, GNAQ, EP400, DYNLL1, RITA1, ASRGL1, TSPAN3, BBLN, C6orf62, GRN,
MAPK13, DLGAP1, PIERCE1, BZW1, ALDH3B1, INSIG1, CMKLR1, ACAT1, COX7C, STIMATE, C1orf56, CFHR4, SLC52A1, BBIP1, COL8A2, CD55, GHR, CALM1, MAPKAPK5-AS1, FEN1, ARHGAP29, GTPBP1, FLOT1, OSER1, FOS,
ACVR1, ZBED8, AKT1, FLJ42627, EPS8L2, BTC, DUSP4, DCK, TKFC, COLGALT2, ETS2, ERAL1, ESS2, ITGA4, ARHGAP28, ANXA11, IARS1, NKAPD1, HADHA, NUP133, XBP1, DNAJC9, CCR1, CROCC, REX1BD,
PDIA6, COPZ2, NOP14-AS1, DNPH1, BARX2, FBXL12, TENT4A, ODR4, KLHL21, ERBIN, GMNN, EPHA3, CDH15, PRKCI, MAIP1, GLUD1, ADH5, CRYZL1, CEACAM21, ASS1, ENTPD1, CEP135, GAPDH, DRD1, SNCA,
EIF3M, EIF2B2, APOOL, DFFB, ADSL, SNHG20, ETV6, EIF2S2, RSRP1, CDKN2A, CCL8, ANXA10, F8, CDKL1, CPS1, APOL5, DSG2, CNIH1, ANKRD36BP2, HFE, GID8, GDI2, APOL3, AIMP2, ALDOB,
PHGDH, AP3D1, CBFA2T2, DNAJB1, HNRNPL, OXCT1, FOXA2
